Cell-essential genes in DAN-G
Homo sapiens, BioGRID ORCS

To identify gene hits at an FDR < 0.05, ORCS estimated FDRs for the CERES Avana dataset using customized gold-standard positive and negative sets of genes. The custom positive set included genes essential in at least 90% of cell lines in both the CERES Avana dataset (PMID:29083409) and the 10 lines included in Bertomeu et al. (PMID:29038160). The custom negative set included genes essential in zero cell lines from one of the two datasets and in <=10% of the other dataset.

Cells: DAN-G (Cancer Cell Line)
Setup: Timecourse, 21 Days
Phenotype: cell proliferation
Library: Avana (CRISPRn, knockout, Cas9)
Format: Pool, negative selection
Genes scored: 17670
Analysis: CERES
Hit criterion: Score.2 (FDR) < 0.05
Study: Meyers RM (2017), PMID 29083409

Hits (2210):
RAN, BUB3, PSMB3, AIRIM, POLR2L, SS18L2, LSM2, SNRPD1, PSMB6, MYC, RRM2, PSMD7, KPNB1, PSMA3, SNRNP200, PSMD14, CDC123, SRSF2, RPL12, SARS1, CDK7, PSMA6, EEF2, RPL23, DONSON,
DPAGT1, CDCA8, TXNL4A, RPS20, DBR1, KIF11, UTP4, RACK1, THAP1, EIF2S1, NCBP2, MAK16, RPL4, CCT3, RPL37, LUC7L3, PFDN2, MED11, HAUS1, RPL9, NIP7, POLR2I, CHAF1B, COPB1, ZMAT2,
FARSB, WEE1, SNAPC3, UTP15, ANKLE2, INTS9, DYNLRB1, SNRPE, GEMIN5, GINS2, SRBD1, RPS11, PSMA1, YARS1, SNAPC5, PHF5A, POLR3A, WDR82, CLTC, NUP43, SPC24, ATP6V1B2, RBM22, PSMD6, TBC1D3C,
SNRPF, SRSF7, SF3B4, NCAPG, RUVBL1, CDC45, CDK1, POLR1C, ETF1, TRMT112, VPS25, MED30, RNGTT, ESPL1, DDX56, SNAPC1, RPL5, PPWD1, TOP2A, PCNA, COPA, TARS1, YRDC, CDC27, RPS6,
POLR3B, SUPT6H, SFPQ, SF3A1, ATP6V0C, RRM1, POLR2A, HSPA9, NEDD1, DNAJC17, GINS1, CDC5L, RPL18, SOD1, NDC80, DHX33, NACA, SNRPB, CHMP6, DDB1, PAFAH1B1, PRELID1, PSMA5, SEC13, TSR1,
RNPC3, DUT, SNRPA1, PSMB4, PRPF19, TRAPPC1, MED8, XRCC6, DHX37, RPA1, MASTL, RPP21, RABGGTB, KIF18A, AFG2B, PSMA2, GUK1, RPL14, NARS1, TUBGCP2, RPS13, POLR2B, CRKL, METTL16, MMS22L,
RPS29, BUD31, BUB1B, ACTR2, CCT4, POLR3H, MTOR, RCC1, TRNT1, POLR2E, CDC20, PLK1, SMU1, PRPF38A, EIF3A, RUVBL2, POLR3K, MTBP, COPS6, POP5, SAP30BP, RPAIN, XPO1, PCBP1, RPL11,
ATP1A1, CDC23, ALG11, RBM8A, PRPF38B, LYRM4, PSMB5, RFC3, VCP, TIMM10, INTS11, DDX55, SNRNP25, ELP5, PELP1, SF1, BIRC5, ARIH1, OSGEP, CDC16, TRIAP1, RSL24D1, ANAPC11, DAD1, ZPR1,
UBL5, RPS9, POLD3, KARS1, NUP93, RPS15A, NUDT21, WDR18, AARS1, COPG1, EXOSC8, ATP2A2, RFC2, PRPF8, ELP3, GTF2A2, UBE2N, LRR1, SCAP, DTYMK, RBM25, RPL27, SDE2, FAU, POLR1A,
PSMC5, PSMA7, PDRG1, CPSF4, WDR43, CHEK1, PDCD11, POLE2, CENPW, URB1, LONP1, PDCD2, PSMD4, PRC1, TTI2, GPN2, CTCF, CRNKL1, POLR2D, RACGAP1, ATP6V1G1, WBP11, SNAPC2, CIAO3, ORC6,
TUBB, MTREX, SRP14, ACTL6A, ARMC7, MED1, ELP6, RPL10A, GTF2B, PUF60, GTPBP4, SNW1, EIF2B3, DHX15, SNRNP27, XRN2, EIF5, ATP6V1F, DTL, INTS3, NOC3L, NUP133, USP36, PPP1R12A, TCP1,
ECT2, NOL10, GPN1, SBDS, ATP6V1A, HNRNPK, POLR2J, SLU7, ALDOA, GSPT1, SAE1, FBL, SNU13, LSM7, DDX49, POLR2H, NOP58, TRAPPC3, NELFB, EIF4A1, CLNS1A, RPLP0, CDC7, TXN, TAF6,
WDR75, RPS16, PRMT5, SF3B3, RPA2, VPS41, TIMELESS, XAB2, MIS18A, ELOB, MARS1, LTO1, RPLP2, SSU72, SMC2, RBBP5, FNTB, ZNHIT2, RPS24, EIF3CL, PRPF31, RPAP1, DHPS, DHX8, RPL19,
CHMP2A, PSMD3, DDX54, RAE1, H3C15, CENPK, LSM8, TRRAP, CCT2, TRAPPC11, TBCB, DPH3, TOMM22, DDX41, U2AF2, PKM, SF3B5, MIS18BP1, RAD21, PRIM1, ATP6V0B, RPL32, NOP10, SMC3, LSM3,
RPL24, TXNRD1, WDR77, SNRPD2, SF3A2, NEDD8, YKT6, CKAP5, HYOU1, UBTF, SBNO1, SRSF11, ECD, SNRPG, TAMM41, SENP6, PHB1, GINS4, CNOT3, PCBP2, PAK1IP1, EXOSC4, DHDDS, FIP1L1, COPS3,
CDC6, CAPZB, COPB2, ALG2, MCM5, EIF4A3, CPSF1, SEH1L, POLE, FCF1, PGD, RPL7, AURKB, NFS1, KIF23, CWC22, NAA15, EIF3D, WDR12, SCFD1, RPL26, POLR3F, HEATR1, YJU2, MED9,
DDX42, SF3A3, SF3B1, KTI12, MCM7, FEN1, ISCU, PPP2CA, NMT1, CSNK2B, ARL2, UBR4, SRP54, PFDN6, SLC39A7, PELO, NOP56, PPP6C, RPS19, CDK9, NUP85, POLR2C, GEMIN6, THOC7, EXOSC6,
PKMYT1, PSMA4, XPO5, WDR3, RPL38, CCNH, TPI1, SRSF3, SPC25, RPL8, NSF, PMPCA, ACTR8, HAUS5, MED6, CDT1, RNMT, TICRR, PSMD13, ESF1, EIF3E, UTP20, NOP16, AFG2A, RPE,
METTL14, SNRPC, SMARCB1, CENPN, MED26, NOP2, IPO11, COG3, NUF2, TPR, RPL17, UTP3, TBCA, CIAO2B, GGPS1, TTC27, VARS1, DCTN6, MED4, BYSL, MMS19, USP5, USP8, MFAP1, PMF1,
LSM6, RAD51, IK, RPP40, HARS1, HINFP, RPS28, RABGGTA, COPS5, POLR2K, ERH, PHB2, CPSF3, RPS8, NAE1, PPP1R8, CINP, SPOUT1, IMP3, RPS17, NIFK, ANAPC4, U2AF1, PSMC6, CRCP,
UPF2, RPS14, PPP1R2, WDR7, CARS1, GINS3, WARS1, SLC7A6OS, KRAS, INTS6, DDX10, CMTR1, AP2M1, MNAT1, CIAO1, EIF3G, CPSF2, PTPN23, SMC4, TAF7, DYNC1H1, TGS1, CCNA2, BRIX1, RRP12,
ELL, TELO2, QARS1, DCTN5, KRR1, PWP2, TAF1C, TANGO6, EXOSC2, NMD3, KIN, SACM1L, HIRA, TONSL, GPS1, BUD23, WDR74, SEC61A1, SAP18, SUPT5H, AFG3L2, GTF2E2, SSRP1, TUT1, PMPCB,
CHERP, PLK4, AQR, HSPA5, CDIPT, RPS25, CHAF1A, POLR1E, LETM1, PPP4C, ELP1, NVL, EIF3I, UBA2, TOP3A, DNAAF10, RSL1D1, RPP30, DYNC1I2, EIF1AD, SHQ1, PSMB2, POLR1B, TBC1D3H, PPA1,
SMN2, ICE2, INTS10, MCM4, URI1, RPN1, MVK, OIP5, RCL1, PSMG4, SRP72, EIF4E, POLR2G, NRDE2, ZNF830, CHCHD4, DDX24, CLP1, COPS4, CFAP298, PGS1, CSE1L, CHMP5, IARS2, SMG1,
NAA50, PABPC1, RBM17, NCBP1, THOC1, ZMAT5, SASS6, FDXR, VPS18, NCAPD3, EPRS1, VMP1, RAD9A, RPL31, RIOK2, EXOSC10, ZCRB1, RPS27A, AK6, PTPA, GTF2E1, RRS1, NCAPG2, NLE1, MSTO1,
TINF2, FOXD4, NUP205, RMP64, RTCB, TPX2, COPE, RPA3, RPL27A, RPL18A, MRTO4, GEMIN4, HAUS6, RPL3, TUBGCP5, SYF2, HDAC3, MDN1, TRAPPC4, WDR55, IMP4, SMG6, TERF2, POLD1, BMS1,
CENATAC, ALG14, PSMC3, RPAP3, RPL7A, LARS1, NOC4L, RBM14, CENPA, PAXBP1, HNRNPM, YARS2, IARS1, DDX23, RBBP8, UBA3, MED17, ADSL, RRN3, ACTB, TTC4, SON, IPO9, PAM16, EP400,
LAMTOR2, RFT1, NOP14, POLR1H, NSMCE3, DDOST, TBCC, ILF3, TFRC, SNRPB2, HSPE1, SPCS3, PFDN1, DNM2, PPAN, NPLOC4, CHMP7, EFL1, ILF2, EAF1, UBE2M, UBC, CPSF6, NUS1, INTS4,
MED7, SNAP23, RPS3, HNRNPU, PCID2, SNRNP70, COPZ1, SMG5, MCM2, CSTF1, CHD4, VMA22, GNB1L, POLR3D, NUP107, ENO1, HSPD1, MAD2L1, TARDBP, USPL1, NOL9, TOMM40, TTC1, GRPEL1, ELP2,
UBR5, HNRNPC, SNRPD3, FBXO5, BCLAF1, PRMT1, NUP98, EBNA1BP2, RPAP2, RPS18, PRPF3, LAMTOR3, METTL3, UPF1, GPN3, UBE2I, NUP88, PRPF6, TAF5, STRAP, GNL2, EFTUD2, PSMG3, TAF8, SYMPK,
WDR73, RPP14, PHAX, LSM5, TRAPPC8, NOB1, DHX29, KCMF1, RANGAP1, NAPA, ROMO1, RAD51D, SMNDC1, DMAP1, NFYC, ANAPC2, RBM39, RPL23A, UFD1, NSMCE1, DR1, PPP2R3C, METAP1, EIF6, STAMBP,
CNOT1, TSG101, CHMP3, TUBGCP4, RRAGA, CACTIN, WDR5, RPS3A, NUTF2, PSMD11, DARS1, TSEN54, XRCC5, SNUPN, CFL1, UBE2L3, ATP6V1D, TMED7, PLA2G10, AURKA, EXOSC5, AHCTF1, H2BC11, EIF5A, GAPDH,
MED18, COPS8, TTI1, SRFBP1, TRPM7, SRP68, EMC3, DDX47, ZBTB11, YEATS4, PFN1, DDX20, FNTA, RRP15, HNRNPH1, NRF1, AP2S1, BRF2, SEC61G, PSMD1, MCMBP, THOC3, POLR2F, GGTLC2, NOL6,
ATP6V1E1, RBBP4, KAT8, ARPC4, PSMD2, SRSF1, HAUS3, RPL15, VPS33A, PPP1R10, PRPF40A, WDR1, SNRNP35, EIF3B, ARCN1, TBL3, SART3, RFC5, YJU2B, GARS1, SRRM1, IPO13, INTS14, TSEN2, CCDC174,
RRP7A, ZC3H8, RPTOR, PI4KA, CFLAR, RFC4, MOCS3, MAT2A, PRPF4, LSG1, INTS7, USP7, PSMG2, TBCD, TTK, VHL, NSA2, EMC7, JAZF1, SPRTN, GET3, SCD, CDC42, VIRMA, MAD2L2,
ACTR6, ERCC2, MPHOSPH10, GTF3A, MVD, BCAS2, EMC1, SNIP1, GMPS, TKT, STX5, SF3B2, RPS23, RAD17, RNPS1, PRELID3B, MYBBP1A, NAPG, HAUS4, TADA1, TMED2, KRI1, EIF2B1, NRBP1, ISY1,
IPO7, TLN1, CTNNBL1, PABPN1, RPL36, HJURP, TOPBP1, HYPK, RIOK1, U2SURP, HNRNPL, TOE1, RTRAF, KANSL3, TAF2, SUPV3L1, SGF29, NUBP1, DSN1, TRAIP, EIF2B2, MIS12, RPF2, CNIH4, THOC5,
INTS5, PPIL4, CMPK1, CHMP4B, NAT10, CENPH, CNOT9, ZNHIT3, ZBTB35, RPS27, MED22, RPL13, RPF1, CCNB1, EEF1A1, BRF1, PSMC2, KRABD5, ANLN, GBF1, PSMB7, ADAT2, SIN3A, CSNK1A1, CCNL1,
YPEL5, CSTF3, DPH6, EXOSC7, NHP2, RBM48, PLRG1, STX18, CDC37, UTP23, CDC73, INCENP, CREBBP, SKIC8, CTU2, DHX9, ATP6V1H, SEPHS2, SNF8, ELAC2, ORC1, GTF3C6, ANAPC5, NCKAP1, CCT8,
PES1, ABCE1, PPIL1, NUDC, ANKRD49, ORC4, SNRNP40, NELFA, NCAPH2, PSTK, TARS2, RPS15, TNPO3, CUL1, CDK11A, PTBP1, LTV1, NUP160, HMGCS1, TPRKB, ALG1, SETD1A, OSTC, DET1, EIF3L,
EIF1, VPS37A, ZNF207, EXOC4, METAP2, RAB6A, RPLP1, SMARCE1, ZNF492, RPL28, YEATS2, WDR24, BRCA1, POLR3C, COASY, SGO1, RMI1, PPP2R2A, ZNF676, CDC40, DDX1, TIPIN, DICER1, EIF3H, MRPS23,
CEBPZ, POLA2, VRK1, TMA16, BANP, MYBL2, ATP6V1C1, GOSR2, URM1, CCNK, PPP1R11, MRPL53, UTP18, PSMD12, RPN2, ST20-MTHFS, NUP214, NAA20, MAU2, RRAGC, RTF2, PSMC1, RPS12, CEP43, ANKRD20A2P,
MRPL10, SUPT16H, PDAP1, VMA12, XRCC3, RPL37A, RBM19, PMVK, ZWINT, KNL1, GTF2A1, ZNG1B, SRP9, PPME1, BRD4, RTTN, MRPL45, PPP1CB, UFM1, TOP1, RBMXL1, TFIP11, EWSR1, PIK3C3, XRN1,
COPS2, MED24, RIC1, TSLIG3B, EIF4G2, UBAP1, NDOR1, CRLS1, NPAT, KCTD5, BARD1, NOL7, ACTR5, RPS2, LAMTOR4, NOL12, TRMT5, ARPC3, CTDP1, SMC6, EIF3M, CIAPIN1, TCOF1, VPS28, RPS5,
PTPMT1, TEN1, NCAPD2, PPIE, MCM6, SYS1, TIPRL, LCMT1, STIL, DNAJC8, WDHD1, ANAPC1, CYB5R4, INO80, INTS1, CSDE1, UROD, SART1, WNK1, RPL35, TAF1B, ZNF407, BUB1, SEPSECS, EIF3F,
CCT5, BOP1, SEM1, TUBA1C, TXNL4B, VPS13D, NFYB, MCM3AP, YTHDF2, POP1, SUGP1, AAMP, PPRC1, ACTR10, MED25, MCM3, MON2, EEF1G, NUP62, MRPL27, ZNF559, GRWD1, NUBP2, EIF2B4, FMC1-LUC7L2,
NR2C2AP, DDX59, MED19, POTEG, COG2, TUBGCP3, NDUFAB1, PAF1, CHORDC1, DPH2, DPH1, CCP110, DNAJC11, ABCF1, DCTN2, HMGCR, GTF2H4, WDR26, THG1L, EXOSC3, FBXO11, MRPL33, GET1, CEP192, LSM4,
GMPPB, TUBGCP6, MBTPS1, BORA, DDX6, BRAT1, NXF1, GFER, EEF2KMT, H3C13, ANAPC13, NOLC1, PAXIP1, TIMM9, FARSA, FXN, BANF1, SRRM2, USP37, GJA3, DPH5, WTAP, EIF4G1, CYCS, UBE2H,
TMEM258, NAA35, HAUS8, SRF, DDX18, BCL2L1, WDR46, POLD2, CAP1, SETDB1, MARK2, AGAP6, CTR9, BRK1, OR4F4, POLR3E, MARS2, H2BC13, INO80B, DNM1L, RPRD1B, FDPS, NUP54, PWP1, CENPT,
DIS3, CAND1, HSPE1-MOB4, SRSF6, MRPL12, PAGR1, GNL3, ESS2, SLC35B1, RRP1, DDX5, ARPC2, RPSA, DDX51, KNTC1, TPT1, GTF2H2C, EPOP, GOLGA8K, MRPL21, PNKP, CHCHD1, CCT6A, PSMB1, GPHRA,
KIF22, ATR, ALYREF, TAF13, RPL34, MRPL4, WDR70, TOMM20, RPS7, POC1A, UBA5, XRCC2, RGPD6, UQCRC2, ZC3H18, ORC5, E2F6, CENPC, NOTCH2NLA, HGS, DIMT1, MED28, HSCB, LINC02875, TAF10,
RBM33, TSPYL5, RAB35, EIF2B5, RCOR1, SDAD1, FIS1, RAB18, LIN54, PGAM1, BTAF1, SOX7, ACIN1, UTP25, PIK3CA, TRAPPC5, RBM28, ZNF253, SRP19, TADA3, MRPS21, PFDN5, PPA2, SNAPC4, BOLA2,
BDP1, TRMT6, ZNG1E, HAPSTR1, PNPT1, EP300, LSM11, ANAPC10, ZCCHC9, TUBG1, INTS8, MRPS7, UTP11, CMIP, CCDC59, PYROXD1, PNN, AHCY, DNAJA3, DDX52, 729574, CCAR1, RPS19BP1, RBBP6, PCF11,
PPP1R7, TSFM, MSL1, PREB, PALB2, MAD2L1BP, KANSL2, TEDC1, PSMG1, FAM32A, PNO1, SAMM50, OTOP1, MAGOH, MYH9, CCDC86, NASP, HEMK2, LENG8, HMGN2, SF3B6, ZNF763, NCAPH, UBE2D3, DCTN3,
TAF1D, GTF2H1, ORC3, SNRNP48, PRPF39, MLST8, NUCLEOLIN, DOHH, TRMT61A, VPS39, VPS51, NUP35, POLR1F, TRIP13, KDM8, ZBTB17, NOL11, YTHDC1, ATRIP, CNOT2, EXOC3, MRE11, SPDL1, UNC45A, PARN,
DNAAF5, NF2, WDR25, CUL2, RPP38, NDUFS5, GEMIN7, INTS12, DCTN4, E4F1, RANBP2, MRGBP, PPIL2, CDCA5, RARS1, RAB10, MRPS11, SKP1, SMARCA4, TTF2, SUMO2, SLC7A5, PTCD3, GLMN, NOP53,
NUP153, SEC16A, PDCD7, RPL6, TICAM2, DDX21, GAK, DENR, RPL36AL, UQCRH, URB2, MRPL16, SUPT4H1, UBA52, COG4, ACTR3, MED10, AKIRIN2, RPL7L1, ZFC3H1, MRPL57, TSEN34, TIMM13, FLII, EXOC5,
EARS2, GTF3C2, APC, MRPL43, HARS2, GATAD2A, FTSJ3, ISG20L2, EPN3, DDX46, SUCO, HAMP, ICE1, GTF2F2, PDPK1, GTF3C1, ATL2, RNF4, GOLGA6L1, GOLGA6A, DCLRE1B, AATF, ARGLU1, RPL41, DNAJC9,
VPS29, MRPL18, CXXC1, NAA25, BTF3, ADAR, TADA2A, GMNN, PPP2R1A, ZRANB2, PRKRA, MED20, ALG1L1P, C1D, MICOS10, SULT1E1, KLC2, TAF12, DRAP1, COX7C, H2BC4, SEC62, ITGAV, MRPL38, SRCAP,
NKAPD1, RABIF, HSP90B1, GAR1, TACC3, PSMC4, CKAP2L, LCE1C, GCN1, FAM25G, DCPS, NPIPA1, TMEM165, INTS2, CSH2, WDR83, RAD51C, CUL3, TIMM29, PPP4R2, MED31, GON4L, CLSPN, RBM42, ARHGEF7,
KRTAP4-2, WDR33, TEX10, BUD13, PHF12, MFN2, EIF3J, MRPL39, NFRKB, MAEA, SMC5, TBCE, ZNF236, LRRC37A3, SNRPA, ATF4, PRKRIP1, INTS15, CFAP20, NSMCE2, UFL1, CEP131, GTF2H2, NUP155, RUMY2,
BRCA2, SAP130, SREBF1, STARD7, COX5A, AQP7, OR11H1, NPEPPS, MIPEP, ATP5F1B, PPIA, PSME1, CWF19L2, KIF20A, SUPT3H, XYLT2, CYFIP1, ELP4, METTL1, RNF168, UBA6, MRPS6, INS, POP4, MAX,
REV3L, MCPH1, YAE1, EXOSC9, BAP1, TAF3, CEP152, MRPL32, FASTKD5, EDC4, COQ4, ZNF511, DDX27, NOC2L, MTPAP, FGF10, GTF2H3, OST4, MRPS14, TIMM44, RPL17-C18orf32, MRPL55, NSRP1, H2AC20, TEDC2,
MGAT2, TIMM23, NDUFAF3, RNF8, PAICS, CDK12, FAM86B1, DHX16, YY1, PPIH, NOM1, RBAK-RBAKDN, MEPCE, COP1, NDUFB6, NIPBL, SARS2, VPS35, GSDMA, KMT2D, TAF5L, GPI, MED16, PPARGC1B, TBP,
WAPL, NOPCHAP1, SPCS2, PSMD8, STUB1, CARM1, C9orf78, MRPS27, SLC9B1, H2BC6, NDC1, FBXO28, ADAT3, CDK2, UNC50, CCDC144A, TP53RK, HNRNPA2B1, GTF3C5, LIMS1, CAMLG, RTF1, EXOSC1, NDUFB3, VPS4A,
BNIP1, DNTTIP2, TRAPPC13, DPY19L2, HSPA14, ZFP90, ACOT12, SETD2, DDX11, SSB, ZW10, TIMCC, ANKRD52, NPM1, MED29, UTP6, ARF6, SKA1, POLR1G, ODR4, MRPL14, KCTD10, MRPS12, FOXA2, PDCD5,
KDM2A, CYC1, EXOC1, TIMM22, RIF1, FITM2, PET117, UQCRFS1, EIF4E2, RHOQ, SUPT20H, LIN52, NPIPA5, RRP9, CWC25, MIOS, NBPF11, TMCO6, USP17L5, RBX1, UQCRC1, SMG7, GSTT2B, NDUFB10, POU5F1B,
ATP5MF, UXS1, CEP97, SLBP, RALGAPB, PEX1, EIF4B, BCAR1, DERL2, COQ7, MRPL34, EXOC7, MRPS18B, GLRX5, RNASEH2C, NOL8, LRPPRC, CEP135, SLC25A3, SERF2, MRPL15, ISCA2, RSRC2, PEX6, CEP55,
ARL4D, SFSWAP, NPIPB6, EEFSEC, NFATC2IP, RARS2, HSP90AB1, TUBA1B, RHEB, ASF1B, NELFCD, NDUFB4, ABT1, KRT10, MRPS35, TRIT1, MYO9B, TERF1, KIF20B, GOLGA6L6, MRPL35, NPIPB5, NDUFAF8, RAC1, LAMTOR1,
MRPL49, DDX39B, UFSP2, HLA-C, SLC25A26, ZNF14, PARS2, MRPS5, MRPL22, GRK2, CHTOP, TMX2, PPAN-P2RY11, MRPS16, TRNAU1AP, DNAJA1, SLC7A1, NUDCD3, DAP3, OR5K2, FBXO47, PMM2, GLE1, DHFR, BRD8,
GOLGA6L10, OR7A17, CCT7, OR7A10, CENPL, OGFR, H3-3A, HMGB1, RNF40, COX6C, CFDP1, PRPF18, ZSCAN20, SRRT, MRPL13, TUBB8, RNASEH2A, TLK2, TUBD1, NACA2, DNLZ, H2AC12, POLRMT, SLC2A1, HSPA13,
H2BC14, KRT8, MED21, DOLK, ANAPC15, B3GNT3, TPP2, ZNG1C, TMED10, QRICH1, LARP1, HNRNPR, AARS2, SLC3A2, SDHC, ZNF687, SRPRA, NSL1, NBEAL1, OR1J1, RBM15, MRPS22, QRSL1, IFITM3, POTEI,
ALG8, ALG6, DRG1, GRSF1, SPTSSA, KRTAP5-7, CCNT2, CLASRP, OPA1, MST1, LINC03124, ZNF217, DDX19A, GTF3C4, EMC4, ELAVL1, ERBB2, COIL, TBC1D3B, ARID1A, PPP6R3, ZNF442, CHMP1A, LSM12, ZNF317,
NBPF3, TBC1D20, RAC3, SEPHS1, GEMIN2, THAP12, CWC27, SUDS3, COG1, SDHAF2, TDP2, DOLPP1, BTBD9, TLCD1, NDUFB7, BRIP1, SDHD, MYO1H, MCRS1, MRPL54, SHLD1, POLG2, ERCC3, CNOT11, NOP9,
PPP1R15B, CHTF8, CBLL1, RBM4, MRPS18A, ELOC, CCDC137, KPNA6, RCC1L, SP2, RAD50, NDUFA11, CCND1, GFPT1, LRRC3C, ILK, KLHL11, GPR179, SURF6, TAF1A, OR2T3, ATP5F1D, NHLRC2, IFITM2, TM2D2,
SPATA31A6, COX17, GPX4, GRK5, NDUFA8, METTL23, NDUFA6, RPIA, ATIC, SMARCD1, MRPS9, SKA3, LSM10, ABHD13, KATNB1, RTKN, MLX, SEC63, ADRM1, PTTG1, FRG1, TAF6L, BLM, WRAP53, PIK3R4,
PPY, PTAR1, EIF2S2, TAPT1, ARF4, LRRC37B, RGP1, TUBE1, UCHL5, OGDH, OR4F21, PRP4K, UQCRQ, SGPL1, PRORP, METTL17, DHX36, TRIR, KAT5, NDUFA2, H2AC4, TFB2M, HECTD1, ZNF816-ZNF321P, JKAMP,
MRPS26, NUP58, GFM1, PHF23, SDHB, DPY30, NAGLU, UGT2B11, COX10, USP39, THAP11, EEF1B2, MRPL28, ATP5F1C, VCPIP1, SOD2, MRPS24, SMURF2, OR4N2, PYM1, MRPL36, COA7, CFD, MRPL41, MIMS1,
ARF1, TSLIG1, EXOC8, WDR4, OR7D4, GTF2F1, ANKRD36, GALP, PCM1, MKNK1, NDUFAF7, C19orf53, REXO2, C17orf58, MRPS34, FAF2, ZNF714, ERAL1, NPB, VPS16, TEFM, TFAP4, CRAMP1, HUS1, UGP2,
SCAF4, WBP1, PPHLN1, SSBP3, MED23, POLQ, RAP1B, TVP23C, CNOT10, CBLN1, ABI1, INO80C, GGNBP2, WASL, OR4K1, KXD1, ARGFX, PPIAL4D, TNNT2, ITGB1, MGAT1, GOLGA8N, NELFE, TADA2B, H2AC13,
TIAL1, WBP1L, SPDYE2, MRPL51, C1orf74, STRN, TMED8, SMARCC1, IFT70A, ZNF254, TFAM, ETFB, PITRM1, ITGB5, FOXL2, RMI2, MEIOC, COX15, PTPN1, DDRGK1, MGA, SLC39A10, PEX26, LIN9, ADSS2,
STON1-GTF2A1L, TRIP12, PPP1CA, POP7, ANKRD17, KIF2C, MRPL9, ZFP69B, SAFB, ASCC3, KAT7, SINHCAF, RFC1, NUMA1, ARHGAP23, UBXN4, NAF1, ACTR1A, COG8, CTPS1, HAUS2, SSBP1, LENG1, COX11, DHX38,
ARMC5, PNISR, ZNHIT6, HEXIM1, ADNP, CS, MTRNR2L1, GNPNAT1, GPATCH1, C1QTNF4, THUMPD1, SYT15, MRGPRX1, BIRC6, IL12RB2, H2AX, OSBP, SLC4A5, SPATA31G1, MBD3L2, EIF3K, PDK2, FECH, GOLGA8R, SYVN1,
WDR54, TUBA3D, ATP5MC1, POGZ, SRPRB, TAF4, 10896, TOX4, GPAT2, GTF3C3, LST1, ZBED11, RBM23, CBX1, FCHO2, RPL29, MRPL40, NDUFS1, RMND5A, MGAT5, NUCB1, MCL1, OR4N4, HNRNPA0, AAAS,
HOXC10, FDX2, GOLGA8M, PRDM10, PRRC2A, CORO6, CD2BP2, YPEL1, DDX19B, NBPF15, ABCB10, CHGA, MTRNR2L8, RPUSD2, H2AC18, ABHD11, MRPL2, MRPS28, UBE2C, TCERG1, C1QBP, TFDP1, SKP2, TRIM33, CDAN1,
PPL, PGAP3, IYD, OR8D1, ARFRP1, NDUFS2, UQCRB, CPOX, ALG9, SLC35G6, ZPBP2, LEO1, USP17L12, RNF19A, TM7SF2, PDE12, GAS2L2, NSMCE4A, OR1D2, EXT1, OR7G2, SPDYE1, TTC14, PLGLB2, NDUFB8,
MYADM, HOXD13, MED15, TWNK, RPL35A, NSUN4, MEAF6, CDK6, RPUSD4, COX5B, TM2D1, NUDT4, MTG2, LEMD2, BCCIP, SLC35B2, TIPARP, SIGLEC14, MRPS25, KIF14, SDC1, ZNF728, SCNM1, WDTC1, MAST3,
WBP4, USP14, MRPL20, HSD17B12, ATXN10, KAT14, WASHC5, RAB7A, SPTLC1, TP53I3, KIF18B, SLC25A10, SGCE, STAT5A, CACNB1, RINT1, OR2T5, BPTF, CCDC12, HSPA8, PTK2, MBTD1, NSD1, STN1, EDAR,
ITGB7, FANCM, KRT6A, DCTN1, SFR1, PROCA1, LIG3, USP10, FRG2, PSD4
